# CPC016 A375 6H-r(+)-skf-81297-10.0

Organism: Homo sapiens
Source: Enrichr library LINCS L1000 Chem Pert
Set type: genes differentially expressed after treatment with a drug or compound
Resource: https://clue.io/

Up-regulated or higher (23):
ADCY2, ADH5, AMACR, APPBP2, ARHGAP35, BHLHE40, C5, CALU, CBLL1, CCKAR, CDC14B, CRBN, CREB1, DYNC2LI1, HSD17B11, KAZALD1, KRT31, NOX4, NRIP3, RENBP, STXBP2, SYTL2, ZNF148

Down-regulated or lower (5):
ASPH ALOX5 DYNLL1 ALDH6A1 PCM1
